# CPC017 NPC 24H-ag-879-10.0

Organism: Homo sapiens
Source: Enrichr library LINCS L1000 Chem Pert
Set type: genes differentially expressed after treatment with a drug or compound
Resource: https://clue.io/

Up-regulated or higher (98):
RPL18 PRKAG2 CPA4 ERLIN1 MAIP1 ITPKA C5 UBE2C PPARG THAP11 CLN3 TMEM258 RREB1 COL8A2 EP300 MMP1 PCDH7 BTF3P11 ERC2 ASGR1 ERGIC3 TUBB6 CPED1 SNCA MNAT1
SLC27A3 RFPL2 APOOL ADAM10 SYNGR3 EDA2R CDHR1 CYP2W1 ADH5 PLXNA1 CCNC ANKRD12 SLC3A2 CDC42EP1 SOX11 PLXDC1 CRTC1 CHML RGS9 RPA1 EPOR CASP6 VIPAS39 BBIP1 SSTR3
DNAJB2 ASRGL1 NPM3 CEP97 OR2W1 AMZ2 STXBP2 CASKIN2 SPINK2 REEP4 SLC22A1 IL6ST FOXO3 PTK2B RBM15B GRID2 UBQLN2 OXA1L CD40 SMC1A PRX ANXA2P1 NR0B1 CCL25 CYP2J2
STK10 RRP8 NPEPL1 ADCY2 RFX1 CEP76 HFE CTF1 DCAF10 NR0B2 HDGFL3 CD81 SLC5A6 CROCC GPC1 PMAIP1 DTL EDA GUCY1B1 HUS1 ARID5A AKAP13 SRC

Down-regulated or lower (25):
- ABCA5 (ATP binding cassette subfamily A member 5)
- ADAR (adenosine deaminase RNA specific)
- ALDH2 (aldehyde dehydrogenase 2 family member)
- APOE (apolipoprotein E)
- BCAR3 (BCAR3 adaptor protein, NSP family member)
- BICD2 (BICD cargo adaptor 2)
- CAD (carbamoyl-phosphate synthetase 2, aspartate transcarbamylase, and dihydroorotase)
- CALU (calumenin)
- CDC16 (cell division cycle 16)
- CDKL3 (cyclin dependent kinase like 3)
- CHD3 (chromodomain helicase DNA binding protein 3)
- DNAJC6 (DnaJ heat shock protein family (Hsp40) member C6)
- ELK4 (ETS transcription factor ELK4)
- FAS (Fas cell surface death receptor)
- GNAS (GNAS complex locus)
- GPD2 (glycerol-3-phosphate dehydrogenase 2)
- NPRL3 (NPR3 like, GATOR1 complex subunit)
- NRF1 (nuclear respiratory factor 1)
- OXCT1 (3-oxoacid CoA-transferase 1)
- PPBP (pro-platelet basic protein)
- PSMG1 (proteasome assembly chaperone 1)
- PTGDR (prostaglandin D2 receptor)
- RUVBL1 (RuvB like AAA ATPase 1)
- TGFBR2 (transforming growth factor beta receptor 2)
- ZNF862 (zinc finger protein 862)
